Co-Repressors Mtg8 Mtg16 Exit GSE124185 1
Mus musculus, Enrichr library RNAseq Automatic GEO Signatures Mouse

Study: GSE124185
Set type: genes differentially expressed between conditions of a GEO RNA-seq study

Up-regulated or higher (250):
Cacnb3, Sh3bgrl2, Vsig10, Kyat3, Ghr, Chgb, Clps, Ces1c, Bhlhe41, Acads, Galk2, Sinhcaf, Hpcal1, Tfdp2, Cox7a2l, Gas6, Reps2, Serpina1b, GM42742, Vmac, Snx10, Rgs2, Tut4, Eif3m, Lgr5,
Defa3, Ints6l, Tcea3, Defa24, Sdr42e1, Stx17, Heca, Rnf43, Tmt1a, Abtb1, Lims1, Arid5b, Oxr1, Ccl6, Rpl22l1, Ube2w, Defa26, Rpl28-ps1, Gnpnat1, Eif2a, Tfpi, Dguok, Socs2, Fastkd3, Cftr,
Kiz, Cdo1, Cdc42ep5, Kdsr, Hnrnpa1, Hook1, Sox9, Rep15, Apold1, Atxn3, Lamc2, Mbtd1, Ubqln2, Defa17, Pyroxd2, Tcaf2, Sorbs2, Zfp268, Gcg, Ctdsp2, P2ry6, Dmpk, Zfp358, Mreg, Ctxnd1,
Fundc2, Nipsnap2, Oat, Tpbg, Pdcd2, Pdk1, Slc14a1, Gm5141, Stxbp1, Trim33, Sdc4, Marcks, Mettl27, Mpst, Defa33, Acp3, Rpl22, Pik3r1, Mbp, Paip2b, Glipr2, Ubxn7, Rasd2, Defa23, Nsa2,
Armc10, Cpe, Acsm3, Ca8, Ncald, Cdk19, Defa20, H2ac13, Hnrnpd, Mt1, Cyp39a1, B3gnt5, Btbd3, Scaper, Rmnd5a, Akr1c14, Cachd1, D630039A03Rik, Nudt16, Syt2, Bckdha, Tshz2, Cc2d2a, Lama5, Pts,
Pipox, Acvr1c, Tceal9, Pitpnm3, Cbx7, Btg3, Eif3e, Rnaseh2a, Ssbp3, Rnase4, Defa40, Btbd2, Il17re, C1galt1, Usp22, Ppara, Ces1d, Gm20716, Cdx2, Dbn1, Runx1t1, Jchain, Myc, GM28048, Cnot6l,
Defa37, Sh3bgrl, Tmed6, Lgr4, Lhpp, Wdr6, 5730507C01Rik, Fam107b, Ccni, Cln6, Bnip3l, Slc25a23, Tac1, Itln1, Mtmr14, Nudt21, Map1b, Septin10, Defa30, Pnliprp2, Deptor, Cd24a, Pbx1, Paip2, Rtn4,
Med16, Dock11, Cirbp, Pdcd4, Sdc2, Habp2, Zdhhc20, Tgif1, Gins4, Serinc5, Shisa2, Rpl39, Coq8a, Slc7a2, Flot2, 2310022B05Rik, Pigp, Cd9, Zfp1009, Slc44a1, Nusap1, Wls, Gas7, Mptx1, Ivd,
Wipi1, Gnpda2, Slc48a1, Zfp703, Aqp1, Itih5, Pyy, Nt5dc1, Insrr, Defa21, Herc3, Sema3c, Nmt2, Eci1, Map3k15, Slc1a1, Zfp395, Cbr4, Igkv6-23, Prcp, Prss23, Zc3h6, Gm2a, Ptms, Rbm3,
Atp13a3, Foxa1, Dhrs7, Xrcc5, Prps2, Agt, Klhl24, 1500009L16Rik, Ggact, Xpc, Axin2, Mt2, Csrp2, Ang4, Calcoco1, Cep15, Cth, Tifa, Dmd, Dynlt1b, Lbh, Serpinb9, Sgpp1, Defa34, Parn

Down-regulated or lower (248):
1810055G02Rik, 9130230L23Rik, Abca2, Abcb9, Abcd1, Abhd3, Abhd6, Acot7, Acsl5, Ada, Adh6a, Agpat1, Ahcyl2, Ahsa2, Aldh4a1, Aldob, Alpi, Ankle1, Ankrd9, Ap5b1, Apba3, Apoa4, Apoc2l, Apoc3, Apol7a,
Apol9a, Apol9b, Atosb, B3galt5, B3gnt2, B3gnt7, Bahcc1, Bcl3, Bin1, Bmal1, Bst2, C2cd2l, Calr, Capn15, Carmil2, Cars1, Castor2, Cbx3-ps6, Ccdc106, Ccnd3, Cdk11b, Cdk18, Cdr2, Ceacam18, Cgref1,
Chid1, Chst4, Cidec, Ckb, Clca1, Clec16a, Cnpy1, Cntnap1, Col20a1, Creb3l3, Creld2, Cry1, Crybg2, Cyp51, D130043K22Rik, Daglb, Dgat2, Dhrs9, Dnaaf1, Dnah2, Dnajb11, Dnajb3, Dock8, Gpt, Ehbp1l1,
Elovl6, Enpp3, Entpd4, Entpd4b, Entpd7, Entpd8, Epas1, Ephx2, Erich4, Fabp1, Fanca, Fkbp5, Fzd4, G6pc1, Gale, Glyctk, Cycs, Gm12346, Gm14288, Gm14654, Gm15542, Gm15801, Gm16867, Gm21451, Gm6611,
Gm7334, Gm8783, Got1, Gpd1, Gpd2, Gpr17, Grip2, Gripap1, Gsta1, Guca2b, H2-Q1, H2-Q10, Higd1a, Hmgcr, Hsp90aa1, Hsp90b1, Hspa1b, Hspa4l, Hspa5, Hsph1, Hyou1, Ifi27l2b, Igsf23, Inpp5b, Insig1,
Kalrn, Rbp2, Klhdc4, Klhdc7b, Ldlr, Leap2, Lgals3, Lipa, Lpgat1, Lrp8, Lrrc3, Lrrc8a, Lss, Lypd8l, Mafb, Manf, Map7d1, Mcfd2, Mcpt1, Mertk, Mfsd2a, Miga2, Mocos, Mon1a, Mttp,
Muc4, Neurl4, Nfkbid, Nmnat1, Oas1g, Oas3, Oasl1, Ocel1, Onecut2, P4ha1, Papss2, Paqr7, Parm1, Pcx, Pcyt2, Pdia4, Pdx1, Peds1, Per2, Pfkfb2, Pfkfb3, Pfkp, Pkig, Pkm, Plcb2,
Plcg2, Plekhg6, Plin3, Podn, Pofut2, Ppm1l, Prap1, Prdm16, Prrx1, Pxdc1, Rcan1, Rdh16, Rec8, Reg1, Rhbg, Rtn4ip1, Scarb1, Sco2, Sdf2l1, Sec14l2, Sec16b, Sec22c, Sec24d, Sfn, Slamf1,
Slc16a6, Slc23a2, Slc25a45, Slc26a6, Slc2a2, Slc2a3, Slc35e1, Slc35h1, Slc39a10, Slc3a2, Slc46a1, Slc6a8, Slx4, Smpdl3b, Sprr2a1, Sprr2a2, Sprr2a3, Sqle, St3gal1, Stip1, Sulf2, Sult6b2, Sypl2, Syvn1, Tex2,
Tgds, Tinagl1, Tlcd2, Tmem253, Tmem254, Tmem37, Tmem54, Tmem82, Tmprss11g, Tmprss15, Tnk2, Tppp, Tppp3, Treh, Trp53inp2, Trpm5, Tsc22d3, Ugt1a2, Usp18, Vcp-rs, Zfhx2, Zfpm1, Zg16
